Organism: Homo sapiens
Source: KnockTF
Method: differential expression after knockdown or knockout of a transcription factor or cofactor; direction is not given

Most changed genes, in the source's order (500):
CXCL11, SHISA4, ZNF433, EML5, HINT2, ARNT2, C1orf54, CACHD1, INSL3, CST3, XIRP1, GLS2, GJA4, FBP1, FITM1, TEKT2, ADAMTS20, SLC2A9, EFHC2, SLAMF7, CIROZ, MARVELD2, GFI1B, SLC6A4, SAT2,
TMEM150C, TMEM190, GPRASP1, KRT72, PYY, CD101, WNT9B, UPK3B, MATN2, LRP3, GJB5, ACADL, MEIG1, DIO1, DZIP1L, IGFALS, CD86, DNAJB7, MIR106B, PDGFRL, MEG3, HOXC5, TYROBP, KCNS3, ALAS2,
CTTN, PCDHGB8P, ECT2L, STAB1, ACP3, FGF22, NEU4, TCP11, SULF2, PRAME, NES, CABP7, CHI3L1, BHLHA15, SCARNA20, LMOD3, TMEM45B, ANGPTL2, RAG1, PCDHGA4, AQP12B, DDT, SUMO1P3, MIR3178, PDE6A,
PI16, VGLL2, C1orf146, KLC3, B3GNT8, TKTL1, CRYGC, KBTBD11, C12orf71, ASAH2B, EGR3, PTENP1, PKDREJ, MUC12, ARHGEF26, TGM2, PIGR, RPS15AP10, TXNDC5, SNURF, BICC1, RANGRF, KCNG2, ELAPOR2, PLEKHG6,
CC2D2B, TLR8, GFAP, RAET1E, SPATA3, ZSCAN5B, CTSZ, CDCA7L, ZMAT1, EEF1A1P9, NHSL2, SAMD12, DHH, C1orf220, SSTR2, CRIP3, SLC26A9, GPR32, LAMC2, PTGER3, PHF21B, RND2, AS3MT, AQP1, TTC9B,
DAND5, GPR141, BTNL2, IL4, PATE4, PLD4, MEF2B, KCND3, GNRHR, CNGA1, DUSP8, SPATA21, SPATA31J1, ATP2B2, CBY3, FOLR2, SNORD91B, CD8B, COL8A2, SLC23A3, SUPT4H1, HCRTR1, CDYL2, RTBDN, GCGR,
SCARNA7, OR2A42, CHST15, ANO1, HLA-H, COL16A1, IRAG1, IQUB, NALF1, NUAK2, CCND1, FGL2, LGALS12, MID1, EGR2, FAM66D, MCF2, PTP4A1, LRRC26, FAM20A, PDE6C, KCTD15, PNMA5, LGR4, CYP26A1,
SLC2A5, VPREB1, SRXN1, ZNF20, TAX1BP3, FMR1-AS1, TMCC3, KLHL10, ARC, CFTR, BACE2, NRG4, PPP1R2P1, ZNF676, FNDC7, NEFL, OR1J1, PRG4, GPR22, ANKRD55, SHISA3, NACAD, CNN3, INTU, C9orf152,
BMP6, MUC13, SLC12A3, ZC3H11A, ZNF404, ZNF98, BGLAP, MIR196A1, FOS, SVOP, EPCIP, CAPN9, GJB1, MT1A, WDR87, VSNL1, ADCY5, PLK2, RADIL, MS4A1, LRRN2, QRFP, MEFV, ORM2, PIP5K1P1,
OPRM1, IL17B, SBSN, FAM149A, OR52W1, SIGLEC6, SEMA6A, FAM124A, NRTN, SCUBE1, ADAP1, SLC9A2, TPSB2, KLK1, ANKRD29, DLGAP3, GDF15, KIF19, SATB2, C1orf105, TOM1L1, FHOD3, ATP1B2, PCP4L1, IGSF6,
VN1R1, KCNH8, IL5, LRRC70, EHHADH, HSD17B13, GDF7, SPDYC, ZCCHC12, GRIK4, SLC3A1, DNAI7, CYP2W1, ITGBL1, NID1, CLIC3, PCDHGB4, IGSF9, ELMOD1, GCHFR, KLRC2, OOEP, MKRN3, XKR9, FLG2,
CSAG1, GOLGA8G, ELFN1, COL6A3, ROPN1B, CFAP276, SMARCA1, DYNLT4, GLRA2, WFDC3, SLC22A14, TAS2R42, FAM66A, MIR3667HG, HSF5, TAS1R1, ERMN, DNALI1, CYP2J2, MAMLD1, NEUROG3, UPK1A, IL40, RARRES1, RRAD,
ECM2, HTR6, C11orf96, KCNIP4, MIR3939, KLRC3, GGNBP1, CDHR3, NCAN, LRRC19, SNORA26, DNAJC5G, GZMK, MIR593, SEMA5B, LINC03124, ADAM19, MYO1H, SLC4A9, KLF4, SV2A, P2RY14, TRIB1, TNIP3, FAM86B2,
TNFSF13B, LIPH, ANGPTL4, VWA5A, MIOX, ARHGEF38, CABP1, GALNT8, KRT3, NTRK2, CAMK2A, RPRML, PDGFA, SCG5, KDELR3, ANGPT1, CSF2, PNPLA1, ZMYND15, CPO, FRMD4A, AASS, ZP1, CA14, CDC42EP5,
DSG1, TMEM278, FAM47E, LRRC4B, MIR3613, EGR4, VIPR2, MAFA, SLC6A9, MYRIP, FXYD7, GPRC5A, GOLGA8F, MFSD2A, PXDNL, P2RX2, HAO2, KLHL38, FIBCD1, CEBPD, SYPL2, RHBDF1, FCHO2, BFSP2, PGM5P2,
SLC34A1, BTBD19, TAS2R4, AFAP1L1, CATSPER3, PRL, ITGB6, SNORA38B, SPIN2A, PRR5-ARHGAP8, SERP2, FTH1P3, CAPN6, SLC12A1, SLC7A3, IL26, DNMT3L, FER1L5, ABCB4, FOXA3, TG, RAB38, OTC, FRMD1, TDRD9,
C20orf144, FZD4, TAS2R19, PURG, SEMA6B, CELA2B, MGAT2, TREH, GPAT2, SLC4A1, TGFBI, MUC4, SYT14, MYO5B, LRRC36, SORCS2, PGC, CNGA4, HOXB5, CDHR4, PRRT2, CYP3A4, FRMPD2, MAP3K15, SLC7A4,
MIR563, TAS2R30, GTF2H4, SLC10A4, OR4D1, LGALS9B, HAP1, C2orf78, MMP23B, EPHB3, ITIH2, GP6, RGPD4, PPFIBP2, TMC2, TMEM184A, MIR3662, AQP7, FSTL4, GAS2, TNFAIP6, OSMR, CYP46A1, MS4A7, EDARADD,
PTGIR, ADPRH, ADRA2B, CDS1, LORICRIN, SLC16A2, COL8A1, MMRN2, CRYAB, CSPG4, DCST1, GLUD2, CLIC5, MYEOV, ADM, ATOH8, IL31RA, MYO15A, DERL3, ANXA8L1, TCEAL4, FGF2, ASIP, BEST4, CDC14C,
MEIS3, TMEM17, CYP4F2, SLC12A8, HSD3B7, ASPHD1, GPR179, TRIM7, NBEA, TMC7, ATP4B, SERPINE1, RYR1, TEX14, SNORD99, AIFM2, OTOF, PNMA6A, KCNS1, SHISA7, NRGN, REN, APOBEC3B, C2orf72, CGNL1

Perturbed factor: IKZF2 (DataSet_03_429)
